# Harringtonine_SNU-423

Organism: Homo sapiens
Source: Harmonizome dataset Tahoe Therapeutics Tahoe 100M Perturbation Atlas
Set type: drug perturbation
Association: gene-drug perturbation associations by differential expression of gene following drug perturbation
Measurement: gene expression by RNA-seq

Harringtonine perturbation in SNU-423 cell line (Tahoe Therapeutics)

Increased expression (100):
HSP90AB1 MYH9 NPM1 ITGB1 RPS3 RPS12 NAMPT EEF2 IGFN1 TMSB10 ELL2 SOD2 OGA APLP2 TOP2A HNRNPA1 COL6A3 HSP90AA1 RPL23 PCBP2 NUCKS1 EEF1G RPS27A ANXA2 DCBLD2
CTNNB1 MYL6 ARL6IP1 RPS4X NAP1L1 FLNA MKI67 ARRDC3 MT2A RTN4 HMGB2 RPL18 SET ANLN RPS17 HSP90B1 DNAJC5 RACK1 TPM3 APP UBA6 NAV2 THBS1 SLC25A5 HNRNPA2B1
SF3B2 GARS1 EZR YBX1 RPL7 RPL35 DUSP5 MLPH CENPF SPARC SERINC1 ZNF292 KIF4A DIAPH3 AFDN TFG CKAP5 DSTN CCNL1 GPRC5A TMEM41B LOC112694756 RPL26 ACTN4 KLF6
RAI1 UQCRB PPARD EIF4A1 SUPT5H RNF145 FTL UBC PHLDB2 YWHAZ CTNND1 RPL12 SYAP1 CKAP2 SERPINE1 TPX2 FOSL1 HSPA8 FHIP1A RPS5 LAMP2 SMAD3 AP2B1 SPAG9 RPS2

Decreased expression (100):
VIM, HLA-B, GLIS3, TPT1, IGFBP3, CD44, DST, IFIT3, IQCJ-SCHIP1, IER3, MAGI2, CDH13, AGAP1, AKAP12, HIVEP2, KCNMA1, FRMD4A, EXT1, HMGA2, CXCL8, GAPDH, IMMP2L, PALM2AKAP2, TANC2, FTH1,
CTSD, DIAPH2, RBMS3, RND3, PLIN2, TNFAIP3, SDK1, GBE1, SQSTM1, AFF3, UBE2E2, HLA-A, EGFR, IFIT2, HDAC9, NDRG1, BIRC3, ZMYND8, PAPPA, ADM, ZBTB38, HLA-E, MARCKS, ADAM12, BTG1,
GRIN2A, INHBA, VCL, HERC4, TMEM132D, ABCA1, CLMP, BNIP3, BICC1, TNFAIP2, P4HA2, FBXL7, INTS6, PARP14, IFI16, MACF1, BNC2, RPL35A, PTK2, VEGFA, RAI14, MAP4, ZSWIM6, KYNU, ERBIN,
ARFGAP3, PNRC1, RNF213, PHLDA1, AKT3, XIAP, PTPRK, EFNA5, GNB1, FNDC3B, ZBTB20, AFF4, HSPA5, PLOD2, IL6ST, RAD51B, SP100, BMPR2, ZCCHC7, ZFAND3, SAMD3, TXNIP, SOX5, TRIO, PDE10A
